Organism: Mus musculus
Source: Enrichr library RNA-Seq Disease Gene and Drug Signatures from GEO
Set type: genes differentially expressed between conditions of a GEO RNA-seq study
Resource: http://www.ncbi.nlm.nih.gov/geo/

Up-regulated or higher (498):
S1pr1, Gprc5b, Cryab, Selenow, Atp1a3, Arf1, Slc39a12, Gabarapl1, Zbtb7a, Ndufb9, Drap1, Dhx9, Pink1, Igfbp5, Adap1, Atp5mc1, Eif3a, Stmn2, Capns1, Calm2, Ap1b1, Arl8a, Mt3, Napa, Mast2,
Syt3, Slc6a1, Syp, Cct7, Gbf1, Laptm4b, Ctdsp2, Mafg, Ralgds, Col11a2, Tmem44, Atn1, Kctd17, Plp1, Zgpat, Snx27, Slc41a1, Kazn, Abcc5, Calm1, App, Arid5b, Grina, Sult4a1, Tspan3,
Ttyh1, Park7, Sash1, Tubb4a, Samd4b, Abcd2, Pcmt1, Ppm1f, Bag3, Ttyh3, Rapgef3, Rab3a, Cadm4, Serinc3, Apoe, Copa, Pmepa1, Scrt1, Glul, Retreg3, Sptan1, Rps2, Atp1b2, Lrrc8a, Nacc2,
Cyfip2, Zfp664, Igsf1, Pip5k1c, Phf3, Atp1a2, Psma3, Epb41l3, Glud1, Eml2, Gpam, Ccdc136, Kdm2a, Morf4l2, Hif1an, Pde1b, Hsp90aa1, Prpf19, 6430548M08Rik, Prepl, Slc6a5, Pim3, Sdha, Wfs1, Rbm3,
Eif4h, Clstn1, Hspa1a, Plekhb1, Paqr7, Git1, Ywhag, Dip2a, Slc7a1, Vsnl1, Snap25, Pja2, Polr3e, Arhgef4, Rab6b, Dnm1, Serpine2, Camk2g, Hba-a1, Ptms, Eif4g3, Dpy19l1, Rnf220, Vamp2, Mtmr6,
Tuba1b, Hspa8, Wnk1, Fgf1, Mxd4, Limk1, Tra2b, Nefh, Tubb3, Prkaca, Pgam1, Tmem184b, Ubc, Rimkla, Rasgrf1, Rap2a, Phldb1, Tbc1d14, Copg1, Caln1, Dnajb1, Sox10, Pabpn1, Tmx2, Pkm,
Srgap3, Nfic, Eeig1, Tmem229a, Cox7b, Klc1, Tsc22d3, Gstp1, Adipor2, Fbxo2, Slc15a2, Kif1b, Sec24c, Rnf141, Cerk, Atp6v1g2, Psmd1, Ggt7, Per1, Camkk1, Ankrd17, Arhgap35, Cdc37, Qdpr, Atp1b3,
Clasrp, Dffa, Cpne6, Plxnb1, Tmem229b, Ttbk1, Rapgef1, Limch1, Prph, Nfkbia, Sv2c, Sec11c, Fgfr2, B3gat3, 5730409E04Rik, Ptma, Calm3, Dusp3, Adora1, Thy1, Fgfr3, Ptpn11, Flywch1, Ckb, Fabp5,
Dnaja2, Hoxc10, Vdac1, Mmp14, Calr, Cplx1, Tcp1, Got2, Csnk1d, Kcnj10, Zfp91, Brsk2, Mat2a, mt-Cytb, Gnai2, Prdx5, Jade2, Mfn2, Atp1a1, Specc1, Slc6a11, Coxfa4, Scg3, Stx1b, Tob2,
Ddx3y, Dynlrb1, Mark4, Got1, Flt1, Kcng4, mt-Nd4l, Gabbr1, Dync1li2, Slc6a6, Get3, Gm12918, Zfp207, Fam168b, Trim28, Rpl3, Fktn, Plekhh1, Zyx, Appl2, Nat8l, Tle5, Plec, Agpat3, Ptov1,
Fnbp1, Gna12, Fndc5, Ppia, Atp1b1, Kif1a, Zwint, Synj1, Scn1b, Tecr, Apln, Padi2, Rpl10, Phlpp1, Tubb5, Mbp, Adam23, Tns3, Sort1, Npepps, Cabp7, Atp5mc3, Brsk1, Banp, Psmb7,
Gm28661, Lpin1, Actr1a, Timp3, Ctnnb1, Yars1, Wbp2, Scd2, Scn4b, Clu, Pfkfb3, Caskin1, Noct, Ndrg4, Myl12b, Tef, Cgnl1, Narf, Slc20a1, Agap3, Fstl1, Slc6a9, Ptch1, Kpna1, Akt1,
Fads2, Rgs4, Cfl1, Psd2, Myo18a, Gm20431, Kcnab2, Ckmt1, Hsph1, Atp6-ps, Tyro3, Slc32a1, Ubb, Nefl, Spock2, Atp2a2, Dab2ip, Uqcrc1, Gapdh, Snap47, Prelid1, Tln1, Ubl3, Tmem59l, Otud7b,
Faim2, Itsn1, Asap1, Mtmr4, Slc38a6, Rpl18, Rab3gap1, Clip3, Sel1l, Vegfa, Chn1, Itgb1, Pptc7, Prr18, Rpl17, Fkbp4, Syt2, Slc2a1, Maz, Pgs1, Htra1, Rps3, Rph3a, Ank1, Pafah1b2,
Aplp1, Parp1, Gdi1, GM20388, Kif5c, Mlf2, Sparcl1, Rnf157, B3galt5, Pfn2, Kat7, Acly, Wars1, Sirt2, Slc12a5, Ccdc92, Baz1b, Hoxb9, Cdr2, Cdip1, Arf3, Susd2, Ywhah, Pygb, Nfe2l1,
Syt11, Mllt11, Ankrd52, Ist1, Trim2, Nsf, Mapk8ip2, Supt5, Ago1, Pmp22, Rtn3, Crkl, Actr2, Hsp90ab1, Anxa6, Prnp, Tns1, Hspa1b, Hspa12a, Atp5f1a, Hapln4, Dkk3, Dbndd2, Clstn3, Sema7a,
Scaf8, Bcan, Flot1, Cox7c, Psmd7, Atp5f1d, Cox4i1, Ncaph2, Azin1, Stxbp1, Ldhb, E2f6, Hprt1, Abca1, mt-Nd4, Gpc1, Ddit4, Fto, Tubb4b, Fbxo9, Cadm3, Mkrn1, Epb41l1, Eno2, Plekhf1,
Slc25a23, Rpl13a, Notch3, Eef1a2, Cox6a1, Esyt1, Rps13, Gm29216, Slc6a8, Tcf25, Cand1, Fbxo31, Rps14, Sorl1, Fam13c, Rpl31, Rpl8, Pnkd, Glra1, Tspan9, Kat6a, Igdcc4, Kcnc3, Ca2, Klc2,
Ptgds, Nkain1, Cntn2, Snrpn, Trim9, Kcnab1, Hspa5, Ankrd11, Chd4, Sgk1, Slc38a2, Supt6, GM42742, Fos, Pigt, Hmga1, Aqp4, Lmbrd1, Rell2, Actr1b, Vamp1, Ube2o, Srsf2, Men1, Mgat3,
mt-Co1, Ctif, Flnb, Lap3, Tspyl4, Arl4d, Atp11a, Atp5f1b, Cpt1a, Cacng7, Tagln3, Dynll2, Ppp1cc, Atp6v0e2, Pitpna, Klf13, Cst3, Cpeb1, Nefm, Kidins220, Pcdhgc3, Abl1, Bcl2l1

Down-regulated or lower (498):
Bltp1, A2m, Abat, Abr, AC149090, AC152063, Acaa1a, Aco2, Acot11, Acot7, Acsl3, Actb, Actg1, Adam22, Adcy5, Adipor1, ADSS, Aff4, Agap2, Agt, Ahcyl1, Ahi1, AI593442, Ak3, Aldh1a1,
Aldh1l1, Aldoa, Aldoc, Amph, Anapc5, Ank2, Ank3, Anln, Anxa5, Ap2b1, Ap3m2, Apc, Apc2, Apod, Arfgef1, Arfgef3, Arglu1, Arhgef9, Arrb1, Ash1l, Asrgl1, Astn1, Atp2b4, Atp6v0a1, Atp8a1,
Atp9a, Atrn, Atrx, Baiap3, Bcas1, Bmpr2, Braf, Brwd1, Bsn, C3, C4b, Cacna1a, Cacna1b, Cacna1c, Cacna1e, Cacna1g, Cacna2d1, Cacna2d2, Cacnb4, Cadm1, Cadm2, Camk2a, Camta1, Canx, Carmil3,
Cbr1, Cdc42bpa, Cdc50a, Cds2, Celf2, Celf4, Celsr3, Chd5, Chgb, Chpt1, Cirbp, Ckap5, Clasp2, Cldn11, Cltc, Cmtm5, Cnp, Cntn1, Cntnap5a, Cog7, Col11a1, Col25a1, Copz1, Cpd, Cpe,
Cpeb2, Ctsl, Cyb5b, Dcaf7, Dctn1, Ddx5, Dhcr24, Disp2, Dlk1, Dmxl2, Dnajb14, Dnajc6, Dner, Dnm3, Dst, Dync1h1, Dync1i2, Dzank1, Dzip3, Ebf3, Edil3, Eef1a1, Eef2, Eif4a2, Enpp2,
Entr1, Epm2aip1, Etnk1, Etnppl, Fam107a, Fam117b, Fam168a, Far1, Farp1, Fasn, Fat3, Fdft1, Fkbp1a, Fth1, G3bp2, Gaa, Gabra1, Gabrb1, Gad1, Gap43, Gatm, Gcc2, Gfap, Gja1, Gjc3,
Gm10123, Gm14391, Hectd4, Gm17131, Gm28035, Gm42669, Gm42927, Gm45038, Gm4631, Gm5641, Gm6483, Gmpr, Gnai1, Gnao1, Gnas, Gnb2, Gng2, Golga7, Golgb1, Gpd1, Gpm6a, Gpm6b, Gpr37l1, Gprasp1, Gprasp2,
Grb10, Gria2, Grin2a, Grin2b, Grm5, Gstm1, H1f0, H1f2, H3f3b, Hap1, Hapln2, Hdgfl3, Hecw1, Herc1, Herc2, Hmgcr, Hmgn2, Hnrnpd, Hnrnpdl, Hook3, Hpcal4, Hr, Hs6st2, Hspa4l, Htt,
Huwe1, Ice1, Idi1, Ids, Ighm, Igsf8, Impact, Inpp4a, Insig1, Itgav, Itih3, Itm2b, Ivd, Kcnd3, Kcnq3, Kcnt1, Kctd9, Kif21a, Kif5b, Klhl24, Klhl7, Kmt2a, Kmt2d, Kmt2e, Kpnb1,
Lars2, Ldlr, Leng8, Lifr, Lonrf2, Lpgat1, Lrp1, Lsamp, Luc7l2, Macf1, Maco1, Mag, Mal, Man1a2, Map1a, Map1b, Map2, Map6, Mapt, Matr3, Mbnl1, Mbnl2, Mdh1, Mdn1, Mecp2,
Megf8, Mib2, Mical3, Mkln1, Mobp, Mog, Morf4l1, mt-Atp6, mt-Co2, mt-Co3, mt-Nd1, mt-Nd2, mt-Nd3, mt-Nd5, mt-Nd6, Mycbp2, Myef2, Myo1d, Myo5a, Myo6, Nalcn, Nap1l5, Nav1, Nbl1, Ncald,
Nckap1, Ndn, Ndrg2, Nebl, Nell2, Nf1, Nfasc, Nfat5, Nisch, Nktr, Nnat, Nos1, Nptxr, Nr2c2, Nrxn1, Nrxn2, Nrxn3, Nsd1, Ntrk2, Ntrk3, Nucks1, Ocrl, Ogdhl, Ogt, Olig1,
Omg, Opa1, Osbpl1a, Oxct1, Oxsr1, Pacs2, Pak3, Pam, Pcdhga8, Pclo, Pcm1, Pcmtd1, Pcsk1n, Pcsk2, Pea15a, Peg3, Penk, Pgm2l1, Phc3, Phf24, Phgdh, Phip, Phyhd1, Gpi1, Pikfyve,
Pkia, Pla2g7, Plcb1, Plcb4, Plcl1, Plcxd2, Plekhm2, Plxna4, Pnma8b, Ppip5k1, Ppm1a, Ppp3ca, Ppp3r1, Prex2, Prkar1a, Prkar1b, Prkca, Prkce, Prrc2b, Prxl2a, Psap, Psat1, Psd3, Psme4, Ptbp2,
Ptpn4, Ptprd, Ptprs, Ptprt, Purb, Rab3c, Rabgap1l, Rac1, Rad21, Rbm25, Rbm39, Reln, Reps2, Rgs17, Rictor, Rims3, Rnf112, Rnf187, Robo2, Rpl10-ps3, Rpl13, Rpl4, Rpn2, Rprd1a, Rps12,
Rsrp1, Rtn1, Rtn4, Ryr2, S100b, Sacs, Sc5d, Scai, Scarb2, Scd1, Scg2, Scn2a, Scrn1, Selenop, Sema5a, Sema6b, Sema6d, Serpinb1b, Sez6l2, Sf3b1, Sgsm1, Sh3glb1, Shank1, Shisa4, Slc12a2,
Slc17a6, Slc1a2, Slc1a3, Slc24a2, Slc27a1, Slc38a1, Slc43a2, Slc4a10, Slc4a4, Slit1, Snhg11, Son, Sorbs1, Spag9, Sparc, Sphkap, Sptbn1, Sqle, Srebf2, Sri, Srr, Srrm2, Srsf5, Stard4, Stmn1,
Syn1, Syne1, Synrg, Syt1, Syt7, Taf1, Tanc2, Taok1, Tardbp, Tcaf1, Tenm3, Tenm4, Tfrc, Thsd7a, Tia1, Tln2, Tm9sf3, Tmed2, Tmem106b, Tmem130, Tmem178b, Tmem245, Tmem278, Tmem47, Tmem72,
Tmod2, Tmsb4x, Tnik, Tnr, Tnrc6b, Tprkb, Trak2, Trank1, Trf, Trim37, Trp53inp2, Trpm3, Ttbk2, Ttc14, Ttc3, Ttc7b, Tuba1a, Tubb2b, Ube2h, Ube3a, Ubr1, Ubr4, Ugt8a, Uhmk1, Unc13c,
Unc80, Usp11, Usp34, Usp48, Usp9x, Vldlr, Vps13b, Vps13c, Wasf3, Wdfy3, Wdr1, Wdr6, Zbtb20, Zcchc12, Zcchc18, Zeb2, Zer1, Zfp950, Zfr, Zmym4, Zfp106, Zfp318, Zranb2

Gene set: C9orf72 Spinal cord Knockdown GSE77681
Study: GSE77681
